Organism: Homo sapiens
Source: Enrichr library Sciplex Drug Perturbation Signatures 2025
Set type: genes differentially expressed after treatment with a drug or compound
Resource: https://jaspar.elixir.no/

Up-regulated or higher (498):
SEPTIN9, ACLY, ATP2B1, ZDHHC5, CCT7, AMBRA1, IGF2BP3, DGKH, UGGT1, CNKSR3, LCLAT1, MTHFD1L, FKBP9, IMMP2L, LDHA, LARGE1, MLEC, MUC5B, SLC3A2, SLC9A8, FANCA, PM20D1, STAU2, GCLM, TRAM1,
RPS6, EIPR1, ECI1, ITM2B, CMC1, TPI1, COX6A1, SPC25, SMG7, ZC3H3, RAI14, SNRPD3, NEO1, ITGA3, NKAIN3, HSP90AA1, ZNF274, TNFAIP8, RPLP1, MED13L, LRP8, SKIC3, CHD3, MAP1B, CDR2,
DNM1, KAT6B, DNAJA1, CCT5, DIAPH1, SETD3, TEAD1, MSL2, POLR2L, GPRC5A, C1QBP, CCDC14, CFAP44, VIM, RPL8, PIGN, PAWR, VPS29, MASTL, S100A6, MYO18A, CEP192, PGAP1, GPX2, GRK5,
EMC10, CD151, STIM2, CBX5, KIF2A, TOP2A, AUTS2, LRIF1, CCNI, MRPS18B, TAF2, TIMM50, TUBA1C, PKM, RPL37A, SYNE2, RAD51B, UVRAG, DSTN, AKR1C3, CEMIP2, ZNF207, EPB41L2, PVR, AURKA,
TNRC18, CTNNB1, HACD3, APLP2, FAM168B, PPP1R12B, ERMP1, NCAPD2, CCDC124, METTL16, MGST1, MBNL1, XRCC5, KRT18, FOXM1, PLCH1, IGFBP3, PSMA7, BCLAF3, SGMS1, THRAP3, GTF3C1, GABRB3, TAF15, NSMAF,
BUB1B, SPTBN1, ERC1, WARS1, PRMT1, ALG8, PFN1, VTA1, SPIDR, RBBP7, TASP1, FAM13B, QSER1, ASCC1, SIPA1L3, COQ2, FOXRED2, ATP5F1B, MTHFD1, USP9X, TMBIM6, GPR107, SLC12A2, ETFA, EEIG1,
PLEC, RBM47, LARP4B, CSTF3, DOCK7, MAGED1, KIRREL3, CYP20A1, CAVIN1, LMNA, GSTP1, SLC2A1, SMARCC2, NT5C3A, MLLT3, KPNA1, ABHD12, RPL38, ATP5MC1, ACTR1A, BMPR2, WDR12, ROBO1, GIGYF2, LRPAP1,
FLNA, ARPC2, HSPH1, TLE5, MARCHF6, NAP1L1, NOP14, KIF3B, LBR, GRB2, CKAP5, IREB2, PTEN, YWHAB, BAIAP2L1, CENPP, NOTCH3, GAB2, RPL15, PDGFD, SMC4, GALNT14, WWP2, SAE1, HNRNPC,
ZNF251, HSP90B1, FGF13, DYNC1LI1, EIF4G1, PPP2R1A, HJURP, RRM1, TYMS, BTBD1, SLC38A10, ARL6IP1, CLOCK, FOXJ3, ITGB1, ARHGAP11B, UCHL1, USP48, TRAK1, PRMT3, RAB33B, REV3L, MRPL13, CAPNS1, CGGBP1,
PPP1R12A, PSMD1, ALDH1A1, RPS15, TTLL10, RNASE3, CALR, NSD3, TTC19, MAN2A1, FLRT3, NIN, GAPDH, SETD1A, SMC6, NR2C2, PDIA6, KPNA3, ZFR, CYCS, GTF2IRD1, TIMP2, H1-10, NONO, PLP2,
RNASE1, GART, ARIH2, NUMA1, NRCAM, LCMT1, STRBP, CDC25B, APIP, OGA, BNIP2, MYCBP2, GNAQ, DDX56, PRPF38B, SEL1L, NARS2, VDAC2, FADS2, PRPF40A, KIF11, S100A11, LAMP2, TM4SF1, DHDDS,
MAP7, ECPAS, PTMA, FLNB, RAB11FIP1, CANX, CYBA, TUBA1B, RPSA, MYL6, GMNN, MGRN1, ATAD5, QKI, DDX42, MMS22L, LDLR, CLSPN, GNB1, ICMT, ZBTB38, TMED3, CPEB3, TRRAP, DSPP,
NDUFS4, PCNA, AGR2, RBL1, AFG2A, ULK1, DTNB, PPP6R2, MAP3K21, RPTOR, LY6E, CKAP4, IGF1R, VGLL4, PFAS, MRPL32, NQO1, PTPN11, HNRNPUL1, TRIM44, PARPBP, TSG101, ACTN4, GCNT2, NIPA1,
RNF115, ZNF180, SH3RF2, RPL7A, KEAP1, RNF167, RPS2, SLC39A11, HCFC1, PSME3IP1, RRP12, NAV1, HMMR, FAM222B, DCTN1, PHF20, ATP2A2, DIAPH3, SCFD2, PDE1C, WDHD1, CCT2, PCLAF, CDK11B, FASTK,
SNRPA, RFX7, HRNR, TGOLN2, CHML, SDC1, METTL15, CDYL, EIF6, ENO1, VEZT, FRYL, FBXO46, DLGAP5, CHSY1, CASK, IGF2BP1, NECTIN2, GSK3B, DNAJB1, ANXA2, HSP90AB1, TOMM40, CDK6, KIF21A,
CNNM2, HPCAL1, VPS53, UXT, SPTLC2, FTH1, SRC, CBX1, PAFAH1B2, PPP1R13B, NLN, MORC4, EHMT1, RAB6A, KDM2A, BRD10, KPNB1, UNKL, JAKMIP3, PA2G4, SLC35B4, PAK4, PILRB, RRBP1, SRSF4,
POTEF, GNPDA1, MYO1E, RAB14, NDUFS8, C2CD3, ITFG1, UBE2A, MIPOL1, VCP, OAT, KRT8, OSBPL3, AKR1B10, LPP, PSMD3, RPL7, DCP1A, AXL, RPL13A, KIF18B, VCAN, RPS6KB1, TMPO, FBXO11,
YWHAG, NUP98, SRPK2, PRKCA, NUP205, FOXK2, CCDC88A, ZNRF1, TNPO3, SPATA17, S100A10, IARS1, SP3, PRR12, CELSR1, MKI67, MTCL2, FTL, IKBKB, EIF2AK2, EMC8, NIBAN2, TM4SF20, WDR82, BRI3BP,
DPY19L1, DNAJC11, PDE4D, AAK1, COX4I1, EEF1D, CSE1L, CUEDC1, XPO5, CXXC1, ADPGK, ALDH3A1, GPBP1, PSEN1, FUCA2, ANKRD17, ATRX, COX8A, ETV6, TFRC, ABCC1, CKAP2, ATP6V1F, RPL39, ANXA1,
SLMAP, ZNF281, RANBP2, DHCR7, CALM2, ITFG2, UBR5, ATF7IP, KPNA2, WDR70, AHNAK, ATG7, RREB1, KRT81, SLC41A2, ID1, DHX9, MAGI3, PRR11, CCDC150, CIAO1, ATXN2, RPLP0

Down-regulated or lower (499):
USP54, MUSK, SSU72, APBB2, GALNT1, RPH3AL, LDLRAD4, LRRFIP1, IQGAP1, GOLM1, SETDB1, HSPG2, VPS54, GALNT2, YIPF4, SLC7A5, RICTOR, ABCC4, SKIL, ZBTB7A, STK24, TANK, MED13, TBC1D8, FGA,
RIOK3, UBC, SMURF1, CLCN3, TAGLN2, TNRC6B, DMXL2, MLXIP, WWTR1, HDGF, FAM168A, CNPY2, ASH1L, ATOSA, TOP1, TMED10, TFPI, GRAMD1B, DAPK1, SLC35G2, CTNNA1, GULP1, ACOX1, PLEKHH2, HEATR1,
SESTD1, ARL8B, APP, RPL18, RPS19, RPL30, RPS24, PHYKPL, UBAP2, MYADM, TANC2, WWOX, DNAH14, ACACA, STAT5B, CELF1, ARIH1, MAP4K3, PPP4R1, NEMF, AVL9, DNAJC21, PLD5, CLASP1, PPP4R3A,
SMYD3, COMMD10, DENND4C, AKAP12, SEPTIN7, HECTD4, MYO6, LRMDA, CDC42SE2, ARL15, RALGPS2, INTS10, KCNK1, NINL, ASPH, PIR, SERPINA2, CEP95, PATJ, ZCCHC8, E2F3, RBPMS, RNF19A, CNTNAP3B, PCSK5,
PAFAH1B1, GDNF, GDF15, SYNJ2, EIF2AK4, HERC1, PCM1, JMJD1C, RSL24D1, VPS13D, AKR1C2, FBXL17, PRPF40B, RPL35, COL5A2, INTS7, MACROD2, LPCAT3, RAPGEF1, FBXO34, CDK17, SOS1, OLA1, SEC11A, WIPF1,
PPCDC, ELOF1, CAMSAP2, CSTPP1, CYB5B, GOLGA4, ZBTB4, RHPN2, BTBD7, PDZD8, PRR14L, VPS72, HUWE1, FRMD3, KIF13B, CSGALNACT1, MACO1, RHOF, CERT1, DNPEP, SMOX, PLEKHM1, RPN2, NEDD4, POC1B,
ITCH, MARCKS, MYLK, CARNMT1, SMURF2, EFTUD2, FBXW7, DLG1, PPIB, BICC1, GOLPH3L, SUGP2, LATS2, PSMD14, BMPR1B, PTGR1, TXNRD1, FANCL, CAMK2D, BLTP2, DSCAML1, KIF1C, LNX1, PRG2, EML2,
PCDH9, PUM2, P3H4, NF1, SREK1, TTC28, MGLL, EPB41L1, PCNX2, CYP24A1, RAB3GAP2, LEMD2, MTMR3, CLIP1, WASHC4, MEGF9, RDH10, PHF21A, RERE, MAPK6, GPCPD1, KIFC3, FCGBP, ABTB3, LGR4,
ZER1, TOB1, IGFBP4, MTUS1, NEB, EIF4G3, VPS13B, RIN2, LRP5, SKAP2, ANK3, CNTN1, COP1, CACNA1D, RNF111, STK32B, AHNAK2, SAMD8, SREBF1, OGDH, BLVRB, DNMBP, KMT2E, CCDC12, DAD1,
TMOD3, PIKFYVE, HIF1A, THSD4, LLGL2, GAPVD1, SCD, NFAT5, ARFGEF1, SMARCA1, CCNJL, USP34, ANKRD11, SPIRE1, CYRIB, KDM6A, MARK2, KIF1B, RAP1B, CEP112, PTK2, PDE3A, PARP4, CP, EDN1,
ARHGAP12, MAP3K14, REV1, TRAP1, PROC, SRGAP1, PACSIN2, ITGB5, MCU, TRAPPC10, ARFGEF2, SH3KBP1, PCDHB16, SEC13, INTS6, GPRIN3, SDCCAG8, RAD23B, ORAI2, TMSB10, SLC22A23, BCL2L1, NR6A1, SEMA3A, ANKIB1,
CD99L2, LHPP, NRG1, ARID4B, CHORDC1, CYTH3, CPSF6, PDXK, MAGI2, PMEPA1, KDM2B, RPL28, IP6K1, WSB1, CTSD, MORF4L1, MDM2, LITAF, TADA2A, DNAJC3, SUPT16H, ELP3, ARHGAP26, ARHGAP5, AKAP10,
PER2, ZNF609, NRIP1, ZBTB20, BAZ1A, NUAK1, SQSTM1, GLIS3, CFDP1, ARMH3, IDH1, PCBP2, UBE2E2, KIAA0319L, WAPL, AGFG1, PTPRF, ANXA4, TACC2, LPGAT1, GCC2, MCPH1, EPN2, TGFBR3, SEMA3C,
RBM39, UBA52, UQCRC2, ATP6V0A1, ATP1B3, AK1, CD44, CHKA, CCDC91, DOCK5, ABCC2, AKR1A1, PTPN12, PRKN, ZMAT4, UTRN, CNOT10, AKAP13, PCNX4, RAB1A, RHEB, AATF, STAU1, GPATCH8, NBEA,
ETNK1, GOSR1, CACNA2D1, CNOT4, SEC23IP, MYOF, CLSTN1, PLEKHA6, ELK4, GFPT1, ST6GAL2, GABPB2, PKN2, ZFAND3, NCOA1, EXT1, MIA2, CCSER2, RBM26, ZFAND6, UBN2, ELMO1, RPL32, STAT2, VIRMA,
DOCK10, HEATR5A, SEC63, VCL, KDELR1, DYM, UQCC1, NIPBL, MEIS3, PAN3, CLIP4, CRIM1, RHOC, YAP1, PDLIM5, EGFR, MAP3K2, RPL11, XRN1, ABHD3, ADD3, PSIP1, NT5C2, CUX1, HIP1,
REPS1, SSH2, FYCO1, PHGDH, SYT1, GLS2, TCF20, TNS3, MKLN1, NFIA, TUBD1, AHCYL2, CDC42BPB, ATXN10, USP9Y, ALS2, HDAC8, WDR26, ERBB3, EFNA5, SAMD12, FMN1, CA12, DIP2B, SENP6,
RAPH1, NLGN4Y, FMNL2, ITGAV, RNF145, EPS8L2, NCEH1, ARHGAP21, PLIN4, CEP170, LRBA, PROCR, CREBBP, WDPCP, DENND5B, DYNC1H1, RPS6KA3, ST8SIA4, CRK, ARHGEF28, PDE10A, AP3B1, TGIF1, VMP1, DOCK1,
TRPC1, NR1D2, NRP1, SYNRG, SUMF1, DNAJC1, CIAPIN1, SPNS1, MAVS, PHIP, TMEM245, EEA1, CHCHD3, UBXN2A, PPP1R21, UBE2R2, PPP6R3, ATP1B1, SMAD3, ZNF148, DCUN1D4, SIAH1, ARHGAP24, AKT3, RPS27A,
TAOK1, YIF1B, PLCB1, FBXL18, RBFOX3, TOP6BL, NCOA3, RBM3, IL6ST, YARS1, BICDL1, BRWD1, ABCC3, THSD7A, PUM3, PDXDC1, HERC4, PARD3, TTC7A, ABI2, FOXN3, TNFRSF10B, NPLOC4, DZIP1

Gene list: A549 UNC1999 10NM 24H
